# AB-86-GB42_10uM

Organism: Homo sapiens
Source: Harmonizome dataset NIBR DRUG-seq U2OS MoA Box Gene Expression Profiles
Set type: drug perturbation
Association: gene-drug perturbation associations by differential expression of gene following drug perturbation
Measurement: gene expression by RNA-seq

Dose=10uM, 3-(3-(2-(4-Fluorophenyl)pyridin-4-yl)imidazo[1,2-a]pyridin-7-yl)-N-methylbenzamide, ALK5 inhibitor targeting TGFBR1 (Novartis, 68487333)

Increased expression (21):
AVPI1, NNMT, ID3, C11orf24, CDPF1, IL18, CITED2, BEX2, RPL37, CEBPD, MT1E, LAMTOR2, RPS15A, TIMP1, BAX, POLR2L, TMEM258, CRYAB, C12orf57, PHLDA3, LGALS3BP

Decreased expression (26):
PMEPA1, TGFBI, ADGRG1, DNAJB2, TPM1, PDLIM7, WNT11, PDXK, MFAP2, CALB2, SERPINE1, COL1A1, SERINC2, MARCKSL1, MMP2, EARS2, SYNPO, COL4A2, C5orf46, DNAJB1, EIF4B, EEF1A2, SLC29A1, TAGLN, SLC12A7,
ZNF345

Link: https://pubchem.ncbi.nlm.nih.gov/compound/68487333
